# Cell-essential genes in CL-40

Organism: Homo sapiens
Source: BioGRID ORCS
Library: Avana (CRISPRn, knockout, Cas9)
Format: Pool, negative selection
Genes scored: 17670
Analysis: CERES
Hit criterion: Score.2 (FDR) < 0.05
Study: Meyers RM (2017), PMID 29083409

To identify gene hits at an FDR < 0.05, ORCS estimated FDRs for the CERES Avana dataset using customized gold-standard positive and negative sets of genes. The custom positive set included genes essential in at least 90% of cell lines in both the CERES Avana dataset (PMID:29083409) and the 10 lines included in Bertomeu et al. (PMID:29038160). The custom negative set included genes essential in zero cell lines from one of the two datasets and in <=10% of the other dataset.

Hits (1848):
CCT3, TBC1D3C, WEE1, AARS1, NCAPG, GINS1, SNRPD1, LRR1, RPS20, KPNB1, SNRPB, PSMA1, ACTL6A, SPC24, CDC45, RUVBL1, KIF11, RACK1, GPN1, PSMD7, DDB1, PSMD14, FAU, LUC7L3, RPL4,
RPL23, CHAF1B, SNRNP200, SS18L2, VCP, FARSB, YKT6, POLR2L, SF3B3, RRM2, NUP85, SNRPA1, POLR2B, TOP2A, PSMB3, SNRPC, PSMA2, TSR1, PAFAH1B1, NCBP2, TUBGCP2, CLNS1A, VPS25, CDC123, YRDC,
SF3B4, RPA1, POLR2I, RBM22, UTP4, PSMA7, PSMA6, ANKLE2, COPA, BUD23, RFC2, GUK1, BUB3, PPWD1, DHX37, PDRG1, BUD31, BRF2, NIP7, ZMAT2, SSU72, POLR2J, DDX41, CDC20, SF1,
RAN, ETF1, ESPL1, SRSF3, WDR43, PRPF19, EIF3I, RNGTT, CPSF4, RPL26, MYC, SRSF2, CPSF1, EEF2, SF3A1, AFG2B, GPN2, PSMB4, CDCA8, ELL, PSMG4, SARS1, LSM2, SNRPE, EIF3CL,
XRCC6, RPL18, RPL12, CENATAC, NUF2, RRM1, MED30, PRPF31, COPB2, SF3B5, EIF4A1, SNRPF, SNRNP25, FCF1, RUVBL2, GINS2, DDX55, WDHD1, CDC5L, EIF2S1, DDX42, COPB1, PSMB6, SNAPC3, XAB2,
CDC16, ORC6, TIMELESS, ECT2, RPS11, CDK1, CDC27, NEDD8, ATP6V1B2, DYNLRB1, TRAPPC1, CENPK, SUPT16H, RPL32, CDK9, PCNA, HNRNPK, PCBP2, WDR18, PUF60, BUB1B, PRPF8, SNRNP35, PAK1IP1, DONSON,
TUBG1, LTO1, PRELID1, WDR82, RPS8, CDK7, RPS19, POLR2E, BIRC5, SMARCB1, EIF2B3, POLD3, CTCF, RPL37, PHF5A, SOD1, KRAS, DDX49, RPL13, TARS1, DYNC1I2, AIRIM, PFDN2, MAK16, RPS17,
POLR3A, TXNL4A, UBE2M, TRMT112, INTS9, NARS1, GEMIN5, RSL24D1, EIF3A, GEMIN4, POLR2D, COPS5, UBTF, SF3A2, YARS1, MASTL, ANAPC11, NOP56, CNOT3, CDC23, DTYMK, CHMP5, ATP2A2, VARS1, XRN2,
SNRPD2, PSMA3, RPL8, CKAP5, TIMM10, RBM8A, TOMM40, POLR1A, NRDE2, MTREX, RCC1, TBC1D3H, NUDT21, RFC3, TRAPPC3, CCT2, RPA3, RPS12, SNW1, OSGEP, MED11, DMAP1, MNAT1, SRBD1, ALG11,
COPG1, DHX8, U2AF1, QARS1, ISCU, RABGGTB, DBR1, ANAPC2, MCM7, DNAJC17, MCM2, PSMD13, UBL5, RPL7, CFAP298, TICRR, UTP15, INTS11, POLR1C, THAP1, PRIM1, CRNKL1, RPL27, ISY1, POLR3H,
CENPN, RPS18, CCT4, LSM8, ARMC7, ELOB, SBDS, AURKA, MED4, SEC13, RPS14, PELP1, DHX33, CHMP6, WDR12, UFD1, SRP54, PWP2, EIF5, PLK1, SMG1, DTL, TRRAP, MED8, RPL3,
DDX56, CIAO3, KARS1, BMS1, RPL14, SDE2, RPS9, NSF, ALDOA, EIF3G, PSMA5, MFAP1, SENP6, RPL24, RPS16, CCDC174, SRSF1, RPS29, RACGAP1, CRCP, VMP1, HAUS5, NACA, SUPT5H, RPS3,
POLR3B, PSMB5, ARIH1, ATP6V0C, DAD1, RPLP2, RPS15A, NCAPG2, GTF2H4, ATP6V1F, MIS18A, TTC27, INTS3, ZPR1, PMF1, HEATR1, TBCB, ERH, CARS1, SF3B1, PPP1R10, POLR2K, NEDD1, RPL5, KIF23,
NOP16, PSMC5, HSPA9, RPS6, CAPZB, NUP93, RPL10A, UBE2I, DDX10, HSPE1, SRSF7, DYNC1H1, GAPDH, WARS1, WDR55, SUPT6H, TAF6, POP5, URB1, SMU1, METTL16, POLA2, ARL2, GTPBP4, WNK1,
ERCC2, PSMA4, FMC1-LUC7L2, RPL35, WDR75, RPL18A, RPL11, CIAPIN1, YJU2, PRC1, NUP43, POLD1, RPAP1, LETM1, TNPO3, GTF2E1, PDCD2, PSMC3, MTOR, ELP3, SNAP23, CHMP2A, RABGGTA, ZBTB11, TONSL,
MMS22L, SPOUT1, RPS2, U2AF2, CDAN1, DPAGT1, DPH3, RPL36, TAF5, NSMCE3, RPP21, PCBP1, PRMT1, LYRM4, MAD2L2, RPL37A, NDOR1, ELAC2, MCM5, SEC61A1, KRABD5, TXN, TANGO6, CDT1, NOP10,
TRNT1, RPL9, EIF3E, COPS4, COPS6, NAA50, NSA2, CHEK1, RSL1D1, WDR74, COPS3, NOL10, AURKB, GGPS1, RNPC3, NUS1, MED1, USP36, TRAPPC8, SNAPC2, NOC3L, INCENP, SNRPG, PMPCA, NOP2,
RPP14, POLE, POLR3K, PAM16, TOPBP1, KIF18A, RPS28, ATP6V1A, POLR2G, COPE, ABCE1, THOC7, RRS1, PABPC1, GTF2B, NMD3, SMN2, RPS5, PPP4C, GINS4, SYF2, PSMB2, ECD, HARS1, SMC2,
SNAPC1, RPAIN, PSMD6, MMS19, HNRNPC, DDX47, GOSR2, RAD9A, UPF1, SACM1L, UTP3, ATF4, MTBP, RPN1, TBL3, HAUS1, NCBP1, GTF2A2, ZNHIT2, CDC7, WDR3, NOP58, SNAPC5, PDAP1, RPS24,
MARS1, MRPS21, NOC4L, SKP1, RPL38, ATP6V0B, RBBP5, RAD21, SYS1, POLR3F, EXOSC6, TPX2, MDN1, DSN1, PSMD11, POLR2A, RPS3A, NOL6, EIF1AD, FEN1, COPZ1, SF3A3, PRPF6, RFC5, RPS15,
NUP88, NFS1, FBL, RBM48, ANAPC1, PSMD4, SFPQ, NOP14, BYSL, UQCRH, DDX54, NUTF2, CIAO1, ARCN1, PPIL1, BRIX1, WDR5, SSRP1, SRP72, NAA15, HYOU1, GPS1, EIF3M, AQP7, RPL23A,
PPIL4, TICAM2, TARDBP, EIF3B, NLE1, ZMAT5, XPO1, ELP5, TCP1, TUBGCP5, UBR4, PAXBP1, SCFD1, EIF2B1, PSMD1, ALG2, PPAN, PSMD3, PSMC6, CDC37, GEMIN6, CMTR1, URM1, TOP3A, CFLAR,
COPS8, SAP30BP, POLR1B, CSTF1, MOCS3, RPS27, SNRNP70, DHX15, POLR2F, PRPF38B, RRN3, SBNO1, RRP12, CCT5, DCTN2, MPHOSPH10, EXOSC8, CENPA, RBM39, ACTB, ACTR10, CCND1, MED22, EPRS1, RGPD6,
CIAO2B, HSPA5, TSG101, CTDP1, AKIRIN2, PDCD11, KRI1, RPL7A, CCNK, PABPN1, MEPCE, BANF1, PMPCB, NAT10, HNRNPM, WBP11, KANSL3, TSEN54, GPN3, UBA2, GTF2A1, RPS25, PPP1R8, RPL27A, ACTR2,
TRIAP1, RPS23, PSMG2, CWC22, SLC7A6OS, ELP1, CENPT, ZNF830, PTPA, CENPW, POLD2, RPL31, EIF4E, PRPF38A, GARS1, RPL17, RAB6A, CHCHD4, ILF3, DNAJC8, ATP6V1G1, CHORDC1, FAM86B1, TMA16, RBBP8,
SUPV3L1, SMC4, GINS3, PRPF4, TRAPPC11, GSPT1, TRAPPC5, DDX59, TTI1, DDX24, PSMG1, RPF2, CDC73, CTNNBL1, SETD1A, SAE1, DNAAF10, NDC80, TMED7, DUT, RAE1, LSM3, NCAPD3, IMP3, PES1,
PREB, SPC25, UPF2, SASS6, H2BC11, NPLOC4, SNF8, RPS7, EIF2B2, TUT1, ANAPC5, POLE2, RANGAP1, TPT1, CSNK1A1, SMC3, PKMYT1, GRWD1, TBCD, WDR77, DHX9, CLP1, PHB1, SEH1L, URI1,
NXT1, HAUS6, HIRA, PRPF3, ABCF1, POLR1F, PSMC2, CHMP7, YARS2, PI4KA, INTS4, BOP1, FOXD4, RBBP4, RRP1, IK, LSG1, SCAP, LONP1, TAF1B, CDC6, VIRMA, EIF3D, NCAPD2, RBM14,
CSE1L, NELFB, PGS1, IFITM3, SNUPN, SHQ1, SF3B6, UBA3, RIOK1, DDX21, MAD2L1, DBF4, RPL19, MCMBP, MCM6, CEP192, DDX51, TINF2, MRPL21, TAF7, BANP, SMG6, HNRNPL, ANAPC4, INTS5,
NCAPH, SUMO2, DENR, POLR1H, HDAC3, PPIL2, SNU13, AATF, TAF1C, HSPD1, TCOF1, TEX10, CDIPT, PSMB7, SMG7, DNAJC11, LSM7, NIFK, SEC61G, NUP205, EXOSC4, RPP30, NUP133, ESS2, PRELID3B,
CHD4, DHPS, HINFP, WDR7, EIF2B5, EEF1A1, RPA2, UTP20, SRP19, THOC3, PLK4, UBE2Z, OR4F4, NCAPH2, EIF2B4, ELOC, CFL1, LSM6, ALG1L1P, ESF1, RPP40, CTNNB1, ACTR6, UBE2N, ADAT2,
PAF1, URB2, NOP53, NFRKB, TIMM23, MIS18BP1, STX5, IARS1, TPR, NRBP1, EIF3H, NUBP1, EXOSC5, PELO, BUD13, BORA, VPS28, EIF4G1, RTCB, CPSF3, PCF11, TUBB, RNMT, VMA12, FNTB,
GBF1, DHDDS, IMP4, ZNF335, NUP214, MED17, PLA2G10, GNL2, INTS1, NMT1, RPS27A, ADAT3, DCTN6, RBM19, RBM28, MED21, PRMT5, ANKRD49, CTU2, LTV1, DOHH, DCTN5, GTF2E2, RBM25, GNB1L,
NVL, PSMB1, SAP18, MED10, BCLAF1, VPS72, EXOSC10, USP7, CSTF3, SPCS3, CCT8, EP400, NDUFAB1, POLR2C, TOMM22, TELO2, PPIE, EXOSC2, KTI12, KAT8, DNM2, H3C15, NUP107, CSNK2B, KIN,
TAMM41, TBCC, LENG8, CPSF2, ICE1, MED6, FAF2, COG3, NFYC, NXF1, SRRM1, 729574, IPO11, RPS21, PKM, NOL9, MRPL57, MYBBP1A, POLR3C, RPL15, SLU7, TOMM20, PHAX, FARSA, AP2S1,
MCM3, SNIP1, PCYT1A, SEM1, DYNLL1, DARS1, EIF2S2, TGS1, ZBTB17, CCNH, CDC40, SDAD1, MIS12, PNPT1, AHCTF1, THOC1, PIK3C3, GTF2F2, HNRNPH1, CACTIN, PSMD12, RAD51, AFG2A, NOC2L, SNRNP27,
NAA20, GRPEL1, TIMM44, NAE1, METTL3, RTF1, EFL1, HYCC2, PSMG3, PPP1R2, ATP5ME, RFT1, COX5A, SMC6, MAU2, WDR33, IFITM2, NPM1, YEATS4, NUP62, SRSF10, BRMS1, SF3B2, SNRPD3, RMP64,
TAF8, TTI2, SART3, METTL14, KRT17, COG2, RMI1, LARS1, RAB10, RPLP1, ZNF574, SMARCE1, HNRNPU, SART1, ATR, ORC3, PSMC1, TTC7A, ELP6, RPAP2, CLTC, OIP5, LINC03124, KAT5, KCMF1,
YPEL5, COX7C, RTF2, INTS7, MRPS12, MCM4, WDR1, RPTOR, RBM17, RNF20, ALYREF, SUGP1, GMPPB, DDX19A, ST20-MTHFS, VPS13D, SGO1, TXNL4B, TFIP11, ROMO1, CTBP2, GTF3A, ZNF676, UBE2L3, YJU2B,
ORC4, HAUS3, NSMCE2, RPL34, RCL1, RPL30, CHAF1A, TUBGCP4, CINP, NOTCH2NLA, BDP1, IRS2, PWP1, CNN2, GNL3, DHX16, PPA1, EXOSC7, PCID2, RRP15, IPO7, SYMPK, THOC5, PSMD8, PPP1R11,
SRSF11, CDK2, PFDN6, U2SURP, EEF1G, RPS13, CCNA2, FARS2, DR1, MBTPS1, MRPL43, NHLRC2, MED26, TAF2, SRRT, JAZF1, IPO9, ZNHIT6, USE1, H2AC20, NUCLEOLIN, MRPL49, CDCA5, SRP14, OTOP1,
VPS51, ATP6V1E1, TTK, TTF2, RNF40, USPL1, RBM42, MED9, TRAPPC4, SRCAP, ATP5F1B, DDX6, NHP2, POLR1E, SACK1D, RPSA, SRPRA, PPP1CB, USP5, DDX18, ARFRP1, EEF1B2, DDOST, ZC3H8, RPL6,
LRRC37B, LSM4, NOPCHAP1, SMG5, CUL1, FBXO5, MCM3AP, NOM1, GALP, RARS1, AP2M1, NOL8, ISG20L2, RPLP0, MRPL41, ANKRD20A2P, NUP98, ENO1, CCT6A, LENG1, PFN1, EBNA1BP2, POLR2H, RPL36AL, STX18,
TCF7L2, INTS8, FIP1L1, XRCC5, PSMC4, LSM10, FOXD4L6, SON, PTCD3, CDK11A, CENPH, MARS2, ATP5MF, IPO13, ELP2, CHERP, NCKAP1, RPS19BP1, RPN2, SUDS3, NOL12, XRN1, CEBPZ, NAPA, UBAP1,
NELFE, NPB, ATP1A1, CACNB3, DNAJC9, SNRNP48, ZNHIT3, HAUS4, SLC25A28, TIMM13, ATP5F1D, SNRNP40, STIL, CRLS1, ZCRB1, C9orf78, SFSWAP, ALG1, MRTO4, SUPT4H1, TRA2B, NDE1, ATXN10, MRPL14, GET1,
SERBP1, NDUFS5, MRPS5, PPARGC1B, CFDP1, CEPT1, AHCY, EWSR1, NDUFB6, MYBL2, GPR17, RNPS1, TBCE, ANAPC13, XRCC2, SDHD, SEC16A, HARS2, ZNHIT1, SPDYE2, GRK2, OSBP, TLN1, UQCRC2, CUL2,
NOP9, ACTR8, RPF1, CHCHD1, NDUFA11, PPIA, DNAJA3, TUBGCP3, SIN3A, RAD17, CTR9, CTC1, GTF3C5, ARID2, APC, SURF6, PLRG1, SAMM50, TFB2M, WDR70, POU5F1B, BCL2L1, VPS35, PDPK1, NOB1,
EIF4B, PPP1R15B, KLC2, HJURP, EXOC5, TARS2, SLC25A3, SRFBP1, SPDYE1, PPIH, CMPK1, GABPB1, DIMT1, INTS15, POT1, RAD51D, UROD, FAM133B, DHX36, EPOP, HECTD1, EFTUD2, LIN52, MRPS7, MVD,
SLBP, LSM5, HMGB1, CCDC59, NUP153, HEMK2, MRPS27, TIMM29, RBBP6, ANAPC10, GEMIN7, EIF5A, RPE, XRCC3, POLR3E, KNL1, NELFCD, KRTAP5-7, RTTN, DDX27, TTC4, STRAP, AGAP5, UTP25, MRPS34,
SLC39A7, AFG3L2, HLA-C, FABP5, PHF12, MRPL28, INO80B, EIF4G2, USP10, FBXO7, PNKP, SRF, NSMCE1, USP39, EGLN2, NUDC, POTEG, LRPPRC, GTF2H2C, SCD, PHB2, MRPL53, MED7, E4F1, PSMD2,
NDUFA2, MRPL10, UTP18, RNF168, NDUFA6, BRF1, VHL, TIPIN, STX4, PGAM1, UTP11, PTCD1, LSM11, RHEB, POP4, SNRPB2, RNF14, TOX4, ATP6V0D1, NPAT, FRG2, SPATA31A6, HMGN2, ATP5F1E, GSTT2B,
RBAK-RBAKDN, PPP6C, GRSF1, EIF6, INS, BRD4, TUBGCP6, SRP68, TADA1, RINT1, IRF2BP2, H2BC13, CPSF6, SKIC8, CWF19L2, HMGCS1, AQR, MVK, KRTAP4-2, VARS2, KDM2A, PYROXD1, TRAIP, PTPN23, TEN1,
EFR3A, CYCS, GGTLC2, USP18, SPDL1, YEATS2, C19orf53, TAF1D, NPIPA1, RAC3, PNN, FAM32A, HABP4, NBAS, RPAP3, DPH6, SP1, DDX11, ADRM1, DDX52, PTMA, TSPYL5, MRPL39, MRPL32, MRPL34,
MIMS1, MFN2, ZNF492, TPI1, DNAJC13, EMC3, USP8, ARGFX, H3C13, POP1, PPRC1, YBX1, EDC4, LCE1C, HMGA1, NUDT4, USP37, H2BC4, FOXRED1, TCERG1, FDXR, TBL1XR1, SPCS2, CYC1, RARS2,
OR2T5, PPP1R7, FAM25G, NUDCD3, DNTTIP2, ZNG1C, PRAMEF17, SOD2, NUP58, RPL28, MRPS16, SPRTN, CABP4, STON1-GTF2A1L, SLC35E2A, EXOSC3, EXOSC9, NAA35, SMNDC1, PPP4R2, GOLGA8K, MRPL33, DDX39B, UBC, DPH2,
ZWINT, PYM1, ZFC3H1, MAGOH, ZNG1E, ZNF254, RIOK2, NRF1, GLRX5, SOX9, ZNF816-ZNF321P, THG1L, GFM1, MRPS23, LLGL2, NAF1, NAA40, RTKN, RPL7L1, GTF3C1, MAT2A, RUMY2, SLC35B1, H2AC12, PPP2CA,
AARS2, PI4KB, MRPS28, WDR46, HOXA9, INTS13, EXOC3, AAMP, ORC5, SMARCA4, MRPL36, BCL9L, WDR59, NDC1, ALG14, IARS2, COX10, MRPL16, EXOC7, PGM5, SOX10, CLASRP, BCAS2, STIMATE-MUSTN1, KRR1,
RGPD2, NDUFB3, SMURF1, NUP54, MRPL20, TMEM258, TMEM127, MCL1, RHOQ, RPL29, RBM12, IBA57, RMND5A, CDK12, HSCB, GTF2H1, NUP37, TSFM, TAF1A, DICER1, C11orf65, CLSPN, SLC26A11, GTF3C3, UTP23,
ACLY, COX17, PEX14, ZNF236, CNIH4, ESRRA, VPS29, MED24, SKP2, EIF4A3, UQCRFS1, INTS14, TFRC, PNO1, METAP2, DRAP1, RBMXL1, FTSJ3, ZBTB7A, GOLGA6L1, CSDE1, H2AC14, RNF4, EEF2KMT, MYH9,
ACIN1, POLR3D, WBP1L, ERCC3, B3GNT4, GTF3C6, UQCRC1, NPEPPS, CCDC86, NDUFS1, GRB2, CEP131, CNOT1, NELFA, GMPS, TTC1, ANAPC15, MRPL13, TOP1, MRPL45, ZNF687, TSC22D2, MRPL18, CCAR1, ATP6V1D,
BNIP1, ZMYND8, MRPS6, TP53RK, ATF1, MRPL2, CFAP20, WDR48, PDCD7, AGAP6, MCRS1, H2BC10, MSTO1, CENPL, H2BC14, NUP160, MYBPHL, ARF4, MOB3C, MZT1, BET1, HYPK, CAP1, NDUFAF3, MRPL15,
THAP12, H2AX, YAE1, SPTLC1, DDX20, KANSL2, UBA52, INO80, MRPL3, PDCD6, CCT7, RTEL1, VPS37C, ZNF705A, POLG2, PUM1, POLRMT, JMJD6, PC, FAM219A, SKA3, UFL1, CHMP4B, KDM8, GTF3C4,
TWNK, EARS2, PPP1R12A, PARS2, POMP, TFDP1, TERF1, DDX46, KRTAP9-4, MED18, SIVA1, ATG9A, ZCCHC9, SINHCAF, GCN1, TSEN2, SNRPA, SPRING1, TAF10, KLHL40, VTI1B, TFAM, MRPL12, KIF20A, ING3,
NAA25, VMA22, UQCRB, COASY, MED19, COG1, EAF1, SDC1, AASDHPPT, YY1, PGD, LSP1, ZNF468, CHMP1A, ENSA, PRKRIP1, DCLRE1B, OR1D2, ZC3H18, RFC4, FNBP4, HMGCR, CCNB1, SAP130, SLC9B1,
OR11H1, COX15, ATP6V1H, NUP155, TPRKB, ZNF442, CWC25, CEP43, MTRNR2L8, ZRANB2, PSME1, COX18, CHTF8, NSMCE4A, TIPRL, HSD17B12, EMC7, RNH1, SSB, NUP35, IER3, RRP7A, NFYB, SP2, ICE2,
EPHX3, AK6, SREBF1, ZNG1B, CCNC, ATMIN, ELP4, DHX35, ARHGEF7, PRORP, MRGBP, NSRP1, RIC1, MTRNR2L1, TRIM49C, DPH1, EIF1, LAMTOR4, OVGP1, HAPSTR1, MRPL19, COP1, ERVW-1, KRT31, DNMT1,
BTBD9, WHAMM, MANF, XPO5, DDX23, TSEN34, ARHGAP11B, TMEM240, ABHD17A, PRAMEF6, BAP1, PTPMT1, BTF3, CDK6, SEC61B, HES7, CDC42, UPF3A, RPRD2, ATRIP, E2F6, CRKL, DCTN3, TADA3, ATP2B1,
SLC7A5, PIK3CA, MRPL55, COG8, RABIF, COPS2, KIF2C, C1QBP, SRP9, HAUS8, ZNF253, ATL2, MICOS10, DNAJB6, SGF29, QRSL1, NDUFA10, PEX1, TPM4, NUBP2, MYB, CBLL1, GFER, MED28, NAGLU,
KCNK12, ABT1, EDRF1, CS, UQCRQ, SSBP1, LRRC45, EGFL8, GTF2H3, NDUFB9, NPIPB5, GAR1, TEFM, ARMC6, MST1, RRP9, CNEP1R1, NBPF3, OR4A47, HECTD2, PBRM1, GPHRA, ZFP69B, COA5, TBCA,
ECT2L, SDHAF2, CAPN5, MTPAP, MRPS18A, PEDS1-UBE2V1, PPM1E, TEPSIN, ARGLU1, SLC25A26, ADSL, RAC1, GOLGA6B, PPP1R14B, TIMM22, KRTAP10-1, PRCC, ILF2, LRRC71, NOL7, DIS3, TAF12, HGS, VPS54, SRSF6,
DCTN4, CCSAP, NDUFV1, GET3, COA7, EIF3J, VPS33A, CEP85, PRODH2, ISG15, DNM1L, BOD1L1, TBC1D31, OR3A3, TIGD1, ALX3, GPATCH1, BIRC6, C19orf67, MED31, OR2T33, FGFR1OP2, NDUFA9, C1orf216, ELMO2,
CPNE7, LEMD2, TUBA1C, MLST8, MRE11, DLG1, SUGT1, KRTAP10-11, WDR26, PRKRA, ZDHHC17, PHC1, MRPS9, H1-4, HEATR3, RCC1L, UBE2H, TMEM41B, TRMT5, H2BC6, SMC5, LCE2A, ZC3H4, NSL1, MED27,
CDH1, PRPF40A, MTG2, MRPL27, FKBP4, SDHA, UNC50, NKAPD1, FOXN4, VRK1, BUB1, KRT8, PIK3R4, PRUNE1, HSP90B1, NPIPA5, PPY, SPCS1, ETFB, ENKD1, EXOC4, BCCIP, MRPL54, UBA5, NR2C2AP,
LARS2, ZNF629, ISCA2, UCHL5, ACD, CHKA, H3C1, NAPG, THAP11, PHF23, TBC1D16, AAAS, TULP1, SLX9, AKR7A3, DAXX, OTP, MED20, CCDC12, KANSL1, MRPL1, RFC1, OLFML3

Cells: CL-40 (Colorectal Cancer Cell Line)
Setup: Timecourse, 21 Days
Phenotype: cell proliferation
